Gene set: Met-Leu-Phe
Species: Homo sapiens
Database: Enrichr library LINCS L1000 Chem Pert Consensus Sigs
Set type: genes differentially expressed after treatment with a drug or compound
Resource: https://maayanlab.cloud/sigcom-lincs/#/Download

Up-regulated or higher (247):
A2M, AASDHPPT, ACAT1, ACD, ACP5, ACTA2, ADGRF5, ADIRF, AGR2, AGT, ALDH1A1, ALG8, ANGPT1, ANXA1, ANXA4, AOC1, AP2B1, AQP1, ARHGAP15, ARHGAP25, ARHGAP29, ARL2BP, ARL4A, ARRB1, ASPN,
B4GAT1, BAG2, BCAT1, BEX1, BPIFA1, BZW2, CANT1, CAPZB, CBR3, CCDC86, CCL19, CCNG1, CD1E, CD4, CD99, CDH11, CES1, CETN2, CHD1L, CHEK1, CHL1, CLNS1A, COPS2, COPS5, CPE,
CPVL, CSDE1, CTSZ, CXCL14, DCBLD2, DCN, DCPS, DCXR, DDA1, DKK1, DKK3, EAPP, EDNRA, EFNB2, EGR2, EIF5A, ELOC, ENPP2, EPCAM, EPS8, ERAL1, ERBB4, ESD, F2RL1, FABP5,
FAR2, FCHO1, FGFR1, FILIP1L, FLRT3, FMO2, FUCA1, FXYD1, GAB2, GATM, GGT1, GLDC, GMPR, GNAS, GOLT1B, GPNMB, GPR183, GPX3, GRWD1, HACD3, HAMP, HLA-DPB1, HOPX, HPCAL1, HS3ST1,
HSPB8, HSPD1, IER3, IFIT1, IFRD2, IGF1R, IKZF1, IL27RA, IRX5, JAG1, KCNJ16, KCTD12, KLK2, KLK3, KPNB1, KRT18, KRT19, KRT5, LDHB, LGALS3, LGALS3BP, LMCD1, LPXN, LRRN3, LSM5,
MAGED1, MAL, MARCKSL1, MATN2, MCM10, MED28, MEPCE, MGP, MLF1, MPP1, MRPL15, MSMB, MYBPC1, MYLK, NAAA, NAXD, NCAPD3, NEBL, NEFH, NID1, NKX3-1, NREP, NUTF2, ODC1, OGN,
PAGE4, PAK1IP1, PCP4, PDGFC, PDZK1, PEBP1, PEG3, PHF10, PLPP1, PLS3, PLXNA1, PNMA1, PNO1, POSTN, PPP3CA, PRDX6, PRMT1, PRMT5, PRNP, PRPF4, PRR7, PSMA1, PSMA6, PSMC1, PTGIS,
PTN, RAD23A, RAMP1, RASSF2, RBBP8, RBMX, RDX, RIDA, RIOX2, RLN1, RRAGD, RRS1, S100A10, SCGB1A1, SELENOP, SELENOW, SELL, SERPINF1, SFTPA2, SFTPB, SFTPC, SFTPD, SIX1, SLC12A7, SLC16A1,
SLC16A5, SLC17A9, SMAD1, SMARCA1, SORBS3, SPAG5, SPARC, SPARCL1, SPATA20, SRM, SRPX, SRSF1, SUMO3, SYNJ2, TACSTD2, TEX10, TFPI2, TGIF1, THBS1, TIMP1, TIMP3, TJP2, TLR4, TM4SF1, TNC,
TRAF4, TRIM13, TRIP13, TSPAN1, TSPAN8, TSPYL5, TUBB2B, TUBB6, TXN, UCHL1, USP13, VIM, VPS28, VSNL1, VWF, WDR3, YBX3, ZBTB18, ZC2HC1A, ZNF430, ZNF589, ZSCAN18

Down-regulated or lower (240):
ABHD17A, ACKR3, ADAM12, ADCY9, ADM, ALOX5, ALOX5AP, AMMECR1, ANKRD10, AP3D1, ARMCX3, ARNT2, ARPP19, ASS1, ATP9A, ATXN7, BAZ2B, BCHE, BLVRB, C3, CA12, CAMK2N1, CBX7, CCL5, CD14,
CD27, CD46, CD55, CDC20, CDK14, CDK17, CDK19, CEACAM1, CEACAM7, CEBPB, CHAC1, CHI3L1, CHST1, CKAP4, CLCN3, CLTB, CNOT4, COL6A2, COX5B, CRABP1, CREB3L2, CSRP1, CTSA, CTSW, CXCL1,
CXCL2, CXCL5, CXCL8, DHRS2, DNAJA3, DNAJB9, DNAJC12, DNAJC6, DPYSL2, ECI1, EDEM1, EEIG1, ELP1, ENO2, ENTPD4, FABP1, FBXO3, FCER1A, FCGR3B, FCN1, FGL2, FN1, FNDC3B, FOS, GABRE,
GALC, GALNT1, GALNT12, GCH1, GLRX, GNPTAB, GOLGA4, GPRC5A, GREM1, GRIA2, GRN, HK2, HMG20B, HMGCS1, HMGCS2, HP, HSPA13, HSPA6, HSPH1, IDI1, IFITM1, IFRD1, IGLL1, IKBKE, IL32,
IL7R, INPP4A, INPP4B, INSIG1, IRF2, JCHAIN, JMJD6, JUNB, JUP, KAT2B, KIAA0930, KIF20A, KLRF1, KRT20, KRT23, KYNU, LCK, LCN2, LEF1, LPGAT1, LSM7, LY75, MAGEA3, MAGEA6, MAN1A1,
MCL1, MINK1, MMP11, MMP12, MOCOS, MRPS16, MSMO1, MUC5B, MYO1D, NAMPT, NDUFS7, NKG7, NNMT, NPIPB3, NPTX2, NRGN, NT5DC2, NUP58, OAZ1, OGA, OLFM4, OSBPL10, OSTM1, PBXIP1, PCNA,
PDE10A, PDZD8, PDZK1IP1, PERP, PFKFB3, PFKM, PHF20, PI3, PLCB1, PLCB4, PLEKHM1, PLK2, PLOD2, POU2AF1, PPBP, PPM1B, PPP1R2, PPP1R3C, PRAME, PRG2, PROM1, PTCH1, PTPRG, PYCARD, QPRT,
RAB31, RAB5IF, RAPGEF5, REEP1, RND3, RNF167, RTN1, RTN4, S100A12, S100A8, S100A9, SCAND1, SCD, SCGB1D2, SCGB2A2, SCPEP1, SDC1, SERINC3, SERPINB5, SERPINB9, SERPINE2, SHOX2, SIK1, SLC26A2, SLC26A3,
SLC30A1, SLC35D1, SLC38A1, SLC39A14, SLPI, SOD2, SOWAHC, SPAG1, SQSTM1, SRD5A1, SRGN, SSBP2, STC2, STXBP2, SYBU, SYNE2, SYNM, TCF20, TCF7, TFRC, TGFBI, TIAM1, TMEM100, TMEM45A, TNFAIP2,
TNFAIP6, TRAF5, TRIB2, TRIM2, TSC22D2, TUBA4A, VAMP1, VEGFA, VPS13B, WDR7, WNT5A, YPEL5, YTHDC2, ZBTB38, ZC3H12A
